# HAUS2

Organism: Homo sapiens
Source: CM4AI KOLF21J CRISPRi Gene Perturbation Atlas, Harmonizome

Up-regulated genes (337):
ABCC2, ABI1, ABLIM3, ADRA1B, AGTR1, AHRR, AMDHD1, AMH, ANKFN1, ANKRD31, ANXA1, ANXA6, APOLD1, APOM, ARGFX, ARHGAP40, ASAH2, ASIC4, ATF4, ATP12A, ATP1A4, ATP6V1G2, AWAT2, B3GNT4, B4GALNT1,
B9D2, BARHL2, BHLHE41, BHMT, BTBD18, BTG2, BTN3A2, C11orf96, C11orf98, C16orf46, C1orf116, C2CD4C, C3orf49, CA9, CABCOCO1, CACNB1, CACNG2, CASTOR1, CATSPER4, CATSPERE, CCDC38, CCDC85A, CCT6B, CD4, CDC42EP5,
CDH22, CDH6, CDK19, CFAP119, CFAP126, CFAP300, CFAP45, CFAP47, CFAP54, CHPF2, CHRM4, CLDN15, CLEC4A, CLNK, CLPSL2, CNDP1, CNTN6, COMMD8, COPZ2, COX5A, CPLANE2, CSGALNACT1, CTC1, CXCL14, DCLK2,
DDTL, DDX27, DEFB131B, DLX3, DLX4, DNPH1, EBF2, ECE2, EDN2, EFCC1, EFHD1, EIF3E, ELAPOR2, ELFN2, EMC6, EMILIN3, ENOPH1, EPHA8, ERBB4, EXD1, EXOC3, FAM162B, FAM209A, FAM228A, FAM3A,
FAM43A, FBXO48, FGF22, FKBP2, FLI1, FNDC7, FRAT1, FRZB, FSCN3, GABRB1, GAD2, GALNT9, GATA4, GCAT, GCDH, GDF10, GDF5, GDPD3, GIPR, GLYATL1B, GOLGA1, GOLGA6C, GOLGA8H, GOLGA8N, GPSM1,
GPT, GRK7, GRM2, GSTT2B, GTPBP3, H2BC21, H3-3B, HBA2, HBQ1, HCN2, HCN3, HES4, HLA-DPA1, HLA-DQB1, HRC, HSPA5, IDUA, IGF1, IGFBP5, IGIP, IL13RA1, IL23R, IL31RA, IL5RA, ISLR2,
KCNJ4, KCTD4, KLHDC1, KLHL15, LAMB3, LDHC, LEF1, LIME1, LIN37, LMO2, LOC124904542, LRRC66, LRRTM2, MAP1LC3B2, MEN1, MFAP5, MFSD6L, MITF, MMP9, MPV17, MRFAP1, MRPS11, MRPS18B, MSMP, MUC20,
MUC4, MUS81, MXRA8, MYH2, MYOZ1, MYRF, NDUFA6, NHLH2, NLRC3, NOP10, NOXA1, NPC2, NPM1, NR4A2, NRG2, NRGN, NTF3, NUTF2, NYX, OR2AG2, OR3A1, OR9H1, ORAI3, OSBPL7, OXCT2,
OXER1, P2RY2, PABPN1, PAG1, PBDC1, PCDHA13, PCDHB4, PCDHGA1, PCDHGA12, PCDHGA2, PCP4, PDCD1LG2, PEPD, PGF, PHF10, PHF5A, PHYHD1, PIH1D2, PIP5KL1, PKD1L3, PLA2G2C, PLB1, PLIN1, PNLDC1, PRPS2,
PRRT1, PRSS22, PSENEN, PSMB2, PSMB6, PSTPIP1, PTGDR2, PTPRC, PVRIG, RAD51AP2, RASA4, RBM10, REEP6, REM2, REP15, RERGL, REXO2, RGN, RGS11, RHEB, RNASE1, RPIA, RPL12, RPL37A, RPN1,
RPN2, RPS12, RPS19, RPS3A, RPS6KA4, RSPH10B, RUMY3, S1PR5, SAMD1, SCAMP2, SCIN, SEC14L6, SEMA3G, SERPINF2, SFXN3, SGSH, SHISA7, SHROOM2, SLC10A4, SLC12A5, SLC2A4, SLC33A2, SLC51B, SLC5A12, SLC6A13,
SMIM1, SMIM24, SNAI2, SNIP1, SNX22, SPA17, SPATA25, SPATC1, SPEF1, SPEGNB, SPINK2, SPMIP4, SPSB1, SRA1, SSBP4, STBD1, SULT1A2, SV2C, SYBU, TAMALIN, TAS2R50, TBC1D10C, TBC1D20, TBK1, TBPL2,
TCEANC, TCL1B, THAP3, TIMM10B, TM6SF2, TMEM196, TMPRSS5, TMPRSS7, TNFAIP2, TNFSF13B, TNFSF15, TOMM20L, TP53INP2, TPI1, TPPP, TPPP2, TPT1, TRIL, TRPC7, TRPM1, TSLP, TUBA3D, UNC5CL, UPK1B, UPK2,
UQCRFS1, UTS2B, VASH1, VPS26A, VWA3A, VWA5A, WFDC1, WNK4, WSCD2, ZNF230, ZNF329, ZNF383
